# GJA5

Organism: Homo sapiens
Source: CM4AI KOLF21J CRISPRi Gene Perturbation Atlas, Harmonizome

Up-regulated genes (258):
ABI3, ACD, ACKR5, ACP7, ACR, ADAM29, ADAM8, ADGB, ADGRL4, AHCYL1, AHSG, ALDH8A1, ALOX12, ALOXE3, AMN, ANGPTL3, ANKRD33, ANKRD40CL, ARFIP2, ARHGDIG, ARHGEF9, ARMS2, ATP10D, B4GALNT1, BHLHA15,
BHLHE40, BMP5, BPIFC, BSPRY, BTAF1, BTBD9, C10orf67, C11orf96, C1QTNF6, C22orf15, C2CD2, C2CD4B, C2orf78, CA9, CABP4, CACNA2D4, CARHSP1, CBY2, CCL27, CCR3, CD28, CDHR5, CELF3, CHIT1, CHRM4,
CIMAP1B, CLCNKA, CMKLR1, CMTM5, CNTF, COL15A1, COX7C, CPNE4, CRTAM, CRX, CSF1R, CSF3, CST11, CTF1, CTSF, CTXN3, CYP11A1, CYP2C8, CYS1, DERPC, DES, DKK3, DMRTC1B, DNAAF1, DPEP2,
DPY19L2, DSC1, EDN3, EML1, ERCC1, ETV2, ETV4, EVPLL, EXO5, F11, F2RL2, FABP9, FAM167A, FAM221B, FAM43A, FASTKD4, FBXO9, FCRLB, FOXC1, FOXD4, FRK, FRMPD4, GALP, GALR2, GARIN6,
GATA6, GET4, GFI1B, GJD4, GNAT2, GNG5B, GP5, GPHA2, GPR68, GSTT2, GSTT4, H2AC20, H4C12, H4C14, HBA2, HCN1, HIGD1C, HLA-DPA1, HLA-DQA1, HTD2, HTR3B, HTR3E, IDUA, IL10RA, IL40,
ILDR2, ING2, IRF5, JAM2, KCNE4, KCNK15, KCNK6, KCTD15, KLLN, KRT17, LAIR1, LGALS12, LMAN2, LOXL4, LPA, LRRC61, LRRC73, LRRC8A, LTBP2, LTBP3, MAGEB17, MANSC1, MATN2, MC1R, MEIOB,
MORC1, MORN5, MST1, MT1G, MUC19, MUCL3, MYBPC3, MYEOV, NACC1, NHLH1, NPPC, NRIP2, NUPR1, OR2A7, OR52H1, OR56B2, OTP, P2RX6, P2RY2, PAK5, PATE1, PAWR, PBX3, PCDH8, PCDHA8,
PCDHGA4, PDCD1LG2, PGAM4, PGM5, PIGX, PKMYT1, PKP4, PLIN5, POU2F2, PPP1R3C, PPP6C, PRM1, PRR18, PRRC2A, PTGER2, PTTG2, RAB24, REPIN1, RGS8, RLF, RNASE11, RPUSD4, RRAGD, RUMY3, RUNDC3B,
SELENOO, SEMA4A, SERINC2, SGCG, SIGLEC11, SIX2, SLC22A8, SLC23A3, SLC28A2, SLC45A2, SLC6A7, SMIM45, SMPD3, SPATA31A6, SPDYE2, SPHK1, SPMIP10, SRRT, SSR2, SSTR3, STMND1, TANK, TCEAL1, TCEANC2, TDRD9,
TEKT2, TENM4, TEX38, TEX48, TEX53, TG, TLDC2, TLNRD1, TLR7, TM4SF1, TMEM176B, TMEM63A, TMEM82, TNK1, TPM1, TPPP, TRIM16, TRPV2, TTC16, TTC22, UBA7, UBAC1, UGT1A7, UQCC1, UTS2,
VMA12, WIPF3, ZBTB42, ZEB1, ZNF683, ZNF703, ZNF726, ZNF804B
